Gene list: Hbv-Infected Hepg2-Ntcp Interferon Subtypes GSE138567 1
Species: Mus musculus
Database: Enrichr library RNAseq Automatic GEO Signatures Mouse
Study: GSE138567
Set type: genes differentially expressed between conditions of a GEO RNA-seq study

Up-regulated or higher (250):
2810459M11Rik, 4933427G23Rik, Aars1, Aatk, Abcd4, Abhd12, Acap3, Actr1b, Adss1, Afap1l1, Agfg2, Aip, Aldh18a1, Aldh6a1, Ank2, Ankrd9, Ankzf1, Anxa4, Apoa1, Arhgap18, Arhgap45, Asrgl1, Atp6v0e2, B4gat1, Bckdha,
Bckdk, Bdh1, Bmp4, Bnip3l, Bnip3l-ps, Cbx5, Ccdc85c, Cdk5rap2, Cemip, Cep250, Chd1l, Chst15, Ckb, Clk3, Coq8a, Cpsf1, Cryaa, Cutc, Cxxc5, Cyc1, Dcdc2a, Ddx41, Deptor, Cit, Dhrs13,
Dlk2, Dmtn, Dock6, Dok4, Dpysl2, Dpysl4, Dqx1, Dysf, Egln3, Ehd2, Eif4b, Eml2, Eno1, Eno2, Hlf, Espn, Etfb, Evl, Ezr, Fam13a, Farp1, Fastk, Fbxo17, Fbxo41, Fer1l4,
Fga, Fgd1, Fmo5, Fn3k, Fxyd1, Galk1, Gatm, Gcat, Gde1, Glce, Glud1, Gm11814, Gm12966, Gm14494, Gm15936, Gm16439, Gm28036, Gm45038, Gm4735, Gm5739, Gm7158, Gmcl1, Gpc3, Gpx3, Gramd1a,
Grb7, Greb1, Gys1, Hacl2, Hepacam, Hmga2, Igf2, Impdh2, Inhbb, Irf2bp2, Ism2, Ivns1abp, Jph2, Kazn, Khk, Kiz, Klhdc2, Lars2, Leap2, Lgals3, Lonp1, Lox, Lzts2, Lzts3, Mafb,
Map3k15, Marchf9, Mat1a, Mib2, Mpi, Mms19, Msi2, Mta3, Mxd3, Mxi1, Nedd4l, Ngef, Nol4l, Nsmf, Nucks1, Nynrin, Obscn, Obsl1, Oip5, P4ha1, Pah, Pcif1, Pck1, Pcsk1n, Pde2a,
Peg3, Pfkfb4, Pfkl, Pgm2, Phf21a, Pias2, Pih1d1, Pkn1, Plekha2, Plin2, Plp1, Rbp4, Ppargc1a, Ppfia4, Ppp1r3e, Prkab2, Prodh, Prodh2, Prr7, Ptk6, Ptp4a3, Ptprm, Tns1, Rasa4, Rasl10b,
Rbl2, Reep1, Rilpl1, Rimkla, Rnf208, Rorc, Rps6ka3, Rragd, Sapcd2, Setbp1, Sh3yl1, Siral2, Slc11a2, Slc12a3, Slc13a5, Slc16a3, Slc25a10, Slc26a6, Slc2a2, Slc2a3, Slc30a10, Slc34a3, Slc39a10, Slc39a4, Slc6a8,
Slc7a2, Smim3, Snx17, Snx5, Sorbs3, Sorl1, Sox12, Sox18, Spag4, Spock2, Srcin1, Srsf6, Ssbp4, Sstr3, St3gal3, Stc2, Susd3, Syt7, Tbc1d8, Tbl1x, Tcea3, Tef, Thoc6, Thrb, Tle1,
Tlx2, Tmem141, Tmem145, Tmem208, Tmem42, Tmem45b, Tmem74b, Tmprss2, Tnfrsf25, Tpd52l1, Trib2, Tspan3, Ttc39c, Tub, Tubb1, Ugt1a7c, Usf2, Vegfa, Vegfb, Vsnl1, Wsb1, Ypel3, Zfp385b, Zhx2, Zmym3

Down-regulated or lower (250):
Plk3, Strn, Gm7019, Ubqln1, Hnrnpr, Map3k14, Ifih1, Gm8326, Cnn3, Nkx3-1, Gm5511, Gm15604, Cyp24a1, Gm10167, Ubtf, Gm8141, Egr1, Gm13437, Nav3, Dynll1, Dusp5, Tnfrsf21, Map7d1, Adar, Entpd7,
Hspa8, Relb, Pgd, Nfe2l2, Bclaf1, Edn1, Elf4, Zfr, Zc3h12c, Prkce, Gclm, Sqle, Akr1b8, Abtb2, Baiap2l1, Etnk1, Rbm12, Srsf3-ps, Herc6, Tap1, Gm10156, Pnpt1, Idi1-ps5, Ccnyl1, Cnp,
Ankfy1, Shc1, Gm7816, Oga, Gm15725, Prpf3, Ccar1, Ext1, Stat1, Asap1, Rp2, Phldb2, Gm8337, Nipal1, Asf1a, Psen2, Trim14, RP23-419K14.11, Skil, Gm9436, Sqstm1, Arpc4, Gsr, Rab5if, Zcchc2,
Sfn, Hif1a, Selenoi, Id3, Mat2a, Gtpbp2, Trib1, Dusp1, Pea15a, Lpin1, Hnrnpab, Caprin1, Zc3hav1, Map2, Clic1, Capn2, Cemip2, Hcar2, Trip12, Bicdl1, Nfkb2, Rab10, Tagln, Actn1, Ifi35,
Desi1, Arhgap21, Atp1b1, Jak1, Kpna4, Hmgcs1, Rnf213, Kifc3, Ifitm1, Dynll2, Diaph1, Nrg1, Smg7, Parp12, Cmtr1, Nt5c2, Lrif1, Chn1, Dcp1a, Csmd3, Gclc, Gm7241, Ywhag, Psen1, Sipa1l1,
Abhd4, Gm5148, Wwc1, Nr1i2, Chordc1, Tnnt2, Atf5, Gm12183, Txnrd1, Spry4, Bach2, RP24-553L18.2, Serpinb9d, Actg-ps1, Cbfb, Ehd4, Lap3, Rigi, Slc2a6, Tdrd7, Tns4, Stip1, Sod2, Csrp1, Ewsr1,
Hspa2, Fam3c, Eloa, Jun, Serpinb9e, Ncoa1, Ptpn21, Slco4c1, Gm8399, Hsph1, Eea1, Bmpr2, Epsti1, Brpf1, Ubash3b, Mcl1, Lif, Gm38040, Nsdhl, Napa, Actg1, Abcd1, Srxn1, Dnaja1, Psmd1,
Dnajb1, Sfpq, Gpat3, Grb10, Tra2a, Oas1g, Cap1, Parp9, Hspa1b, Pik3ap1, Crk, Itga2, Zscan26, Hsp90aa1, Srgap1, Arhgdia, Zfp207, Tmc7, Gtpbp1, Ctps1, Trim26, Rbms1, Pdlim5, Tle3, Sema7a,
Dennd2b, Azin1, Smox, Zbtb20, Hmgcr, Furin, Serpinb8, Csf1, Nfkb1, Dnm1l, Gm37348, Irf9, Elovl6, Ogfr, Tjp1, Palld, Etl4, Nipa2, Lonrf3, Hnrnpm, Phlda2, Svil, Rrbp1, Serpine1, Mx1,
Ncf2-rs, Tlnrd1, Gm6210, Helz2, Rgmb, Strip2, AI314180, Psme3, Vcl, Ralgps2, Clip1, Slc7a11, Slc41a2, Psme4, Tlk1, Ccn1, Lrp8, Thbs1, Fastkd5, Hspa1l, Ntn4, Znfx1, Rnf31, Slc26a9, E2f3
